Set: MIF_DEPLETION_GDS3626_95_human_HEK293 kidney cells
Species: Homo sapiens
Database: Harmonizome dataset GEO Signatures of Differentially Expressed Genes for Gene Perturbations
Study: GDS3626
Link: http://www.ncbi.nlm.nih.gov/geo/query/acc.cgi?acc=GDS3626
Set type: gene perturbation
Association: gene-gene associations by differential expression of gene A following perturbation of gene B
Measurement: gene expression by microarray

Increased expression (287):
ABCA3, ACBD7, ADAMTS1, ADRA1B, AHDC1, AHNAK2, AKAP8L, AKR1C3, ALOX12B, ANKRD20A8P, AP3D1, ARHGEF1, ART1, ATP2B3, B3GNT9, BAD, BBS7, BPIFB1, BRDT, CA11, CAPSL, CASTOR3P, CC2D1A, CCDC175, CCDC92,
CD164, CD5, CDC26, CDCA5, CDT1, CEL, CIAO2B, CLASP1, CLCN7, CNN1, COL24A1, COL6A2, COMMD3, COX19, CRACR2B, CRIP2, CRY2, CTDSP2, CXCL1, CXXC5, CYP27B1, CYP4F12, DDX17, DDX5, DDX56,
DEFA4, DEFB126, DENND4C, DHRSX, DLEU1-AS1, DLX2, DLX3, DMWD, DNAI3, DOP1A, DPY19L3, DRAM1, EFEMP2, EFNB3, ENDOV, EXD3, FAH, FAIM, FAM13B, FAM20B, FBXL14, FGF2, FILIP1, FIZ1, FKBP8,
FLJ41130, FOXF1, FOXO4, FYCO1, FZD4, G6PC1, GALNTL6, GAS6, GATA2, GDAP1L1, GDPD5, GINM1, GLI3, GLO1, GLRA1, GLYCTK-AS1, GSPT1, H1-4, H19, HID1, HNRNPA3, HSPA1A, HTRA1, HTT, HYKK,
ID1, IFT140, IFT54, IGFL2, IHH, IKZF4, INTS6, ISX, KARS1, KAT6A, KLRK1, KRTAP2-2, KRTAP5-9, KRTAP9-2, LCE3B, LIN7A, LINC00994, LINC01014, LINC01235, LINC01816, LINC02877, LINC02908, LOC100507073, LOC101927066, LOC101927482,
LOC440895, LRRC14, LRRTM3, LSM11, LTBP4, MAGEF1, MALL, MAP3K11, MBD3L3, MBD6, MDH2, MFHAS1, MGAT3, MGAT4A, MIDN, MN1, MOAP1, MOCS3, MS4A3, MSH6, MT1A, MTA2, MYF5, MYRIP, NCOR2,
NES, NEUROD4, NFKBID, NID2, NMS, NOP14, NOTCH1, NRCAM, NRSN2, NUDT7, NUS1, OIT3, OPA3, OPN1LW, OR10J5, OR5M11, PAGE2, PARM1, PDE1B, PECAM1, PGK2, PGM2L1, PIK3R2, PIP5K1C, PLA2G4A,
PLBD2, PLPP7, PLXDC1, PML, PNCK, PNPLA4, PNPLA7, POLQ, POLR2D, POU5F1, PPIAL4G, PPM1H, PPP3R1, PPRC1, PRAMEF6, PRCP, PRDM6, PRKACA, PRODH, PROM1, PRPF18, PTHLH, QPCTL, RALGPS1, RBL2,
RBM38, RGS13, RGS9, RHBDL3, RNF157, RPL28, RPRM, RPS6KC1, RRAGD, RXRB, S100A4, SAMD11, SEC62, SEMA6A, SERPINB6, SETBP1, SF3B3, SLC25A23, SLC30A9, SLC38A7, SLC7A2, SMAD6, SMC1A, SMTN, SMUG1,
SNAPC2, SNCB, SNORD15B, SNORD68, SNRPA, SNX22, SPSB4, SPTAN1, SRCIN1, ST6GALNAC2, ST7-AS1, STAT3, STK10, SULF1, SUV39H2, SYNPO, TAF13, TBC1D10B, TBX3, TCEAL1, TCP10L, TENT5C, TESMIN, TIMM10B, TKTL1,
TLCD1, TMEM131, TMEM135, TNFRSF8, TNNT1, TP53INP1, TRANK1, TRAPPC5, TRIB2, TRMT2A, TRMT5, TSPYL1, TTC17, TUBE1, TWIST1, UBR4, UNC5B, USP4, USP53, VPS35, VPS37D, WASF3, XIST, XXYLT1-AS2, ZBTB46,
ZCCHC12, ZER1, ZFHX2, ZG16B, ZNF134, ZNF33B, ZNF408, ZNF502, ZNF606, ZNF648, ZNRF2, ZSCAN25

Decreased expression (191):
ABCB5, ABCE1, AMPD3, ANKRD42, ANXA3, AQP2, ARHGAP8, ARHGEF7, ARMC1, ARPC5L, ASPSCR1, BARHL1, BEND3, BPIFA3, CALHM4, CALHM5, CAT, CCDC126, CCDC91, CCN1, CEBPG, CEP170B, CHI3L1, CLK1, CNKSR2,
CPO, CSTL1, CTAG1B, CTAGE10P, CTSE, CXCL5, DEFB114, DENND2A, DHX32, DLD, DMAC2, EFNA5, EGR1, EI24, EIF5B, EXTL3, FAM153A, FAM209B, FAM90A1, FGFBP3, GABARAP, GADD45B, GART, GBP1P1, GEMIN2,
GMPS, GOLM2, GPHA2, GREM1, GUCY2C, H4C12, HAUS4, HCN1, HDAC9, HFM1, HLA-DQB1, HSD3B2, HSPA1B, HSPA2, IER3, IFIH1, IFT56, IL12A, IL23R, IL9, JMY, JUN, KCNN2, KDM1B, KLHL34,
KRTAP17-1, KRTAP5-3, LDB3, LETM1, LHB, LINC00520, LINC00603, LINC01335, LINC01474, LOC100288310, LOC101927987, LOC729307, LOX, LPAR6, MAFK, MAGEB2, MAP2K7, MAT1A, MBD3L1, MCRS1, MIDEAS, MIR9-1HG, MIX23, MKRN3, MRPS27,
MRPS31, MTHFD2, MXRA7, MYO9A, MYOG, NARS1, NAT2, NAT9, NCAM1, NDUFAF4, NDUFS2, NEB, NIP7, NIPSNAP3A, NME1, NME7, NOP16, NTSR2, NUDT17, OAS2, OR4S2, OR5P3, OTUD6B-AS1, PC, PDGFA,
PDILT, PHF2, PPP2R3A, PRL, PRXL2C, PSAT1, PSMA6, PSMD5, PSME3IP1, PTCD2, PTRH1, RAB30, RABL3, RASL12, RGPD1, RGS20, RHBDD2, RIOK2, RPF1, RRP15, RTL5, S100A16, SANBR, SCARF1, SDHAP2,
SHANK2, SHARPIN, SIX6, SLA, SLC13A1, SLC25A39, SLC25A46, SLC28A1, SLC39A3, SLC43A3, SLC7A11, SMARCD3, SMIM8, SNORA25, SOX3, SPANXA2, SPANXC, SSBP4, SSR3, SUB1, TAF11, TBCCD1, TNFRSF12A, TOR1A, TP53BP1,
TPTE2P6, TRIM23, TRMT112, UBQLNL, UVSSA, UXS1, WHAMM, XRCC6, XRRA1, XYLT2, YAP1, YJEFN3, YY2, ZNF613, ZNRD2, ZSWIM1
